Organism: Homo sapiens
Source: Harmonizome dataset LINCS L1000 CMAP Signatures of Differentially Expressed Genes for Small Molecules
Set type: small molecule perturbation
Association: gene-small molecule associations by differential expression of gene following small molecule perturbation
Measurement: gene expression by L1000 assay

Increased expression (27):
- CYP4B1 (cytochrome P450 family 4 subfamily B member 1)
- TCN1 (transcobalamin 1)
- TFF1 (trefoil factor 1)
- NET1 (neuroepithelial cell transforming 1)
- CSGALNACT1 (chondroitin sulfate N-acetylgalactosaminyltransferase 1)
- FGFR4 (fibroblast growth factor receptor 4)
- PTGS2 (prostaglandin-endoperoxide synthase 2)
- DDIT4 (DNA damage inducible transcript 4)
- EIF5A (eukaryotic translation initiation factor 5A)
- FOS (Fos proto-oncogene, AP-1 transcription factor subunit)
- IL6ST (interleukin 6 cytokine family signal transducer)
- KLHL2 (kelch like family member 2)
- KRT18 (keratin 18)
- CXCL8 (C-X-C motif chemokine ligand 8)
- PTPRN2 (protein tyrosine phosphatase receptor type N2)
- DUSP4 (dual specificity phosphatase 4)
- CLDND1 (claudin domain containing 1)
- SPDEF (SAM pointed domain containing ETS transcription factor)
- SGK1 (serum/glucocorticoid regulated kinase 1)
- STXBP1 (syntaxin binding protein 1)
- SERPINA1 (serpin family A member 1)
- LGMN (legumain)
- AGR2 (anterior gradient 2, protein disulphide isomerase family member)
- TFF3 (trefoil factor 3)
- SERTAD2 (SERTA domain containing 2)
- 1060P11.3
- ABHD4 (abhydrolase domain containing 4, N-acyl phospholipase B)

Decreased expression (13):
- GADD45A (growth arrest and DNA damage inducible alpha)
- SCD (stearoyl-CoA desaturase)
- HMGCS1 (3-hydroxy-3-methylglutaryl-CoA synthase 1)
- TRIB3 (tribbles pseudokinase 3)
- IGHM (immunoglobulin heavy constant mu)
- SOX4 (SRY-box transcription factor 4)
- ARHGAP29 (Rho GTPase activating protein 29)
- ZNF395 (zinc finger protein 395)
- PTP4A3 (protein tyrosine phosphatase 4A3)
- HSPB1 (heat shock protein family B (small) member 1)
- KLK5 (kallikrein related peptidase 5)
- VCAM1 (vascular cell adhesion molecule 1)
- ARID5B (AT-rich interaction domain 5B)

Set: BRD-K77830450_-666_HT29_6.0_h_10.0_um
